# ATM KD human GSE1676 sample 1781

Organism: Homo sapiens
Source: Enrichr library Gene Perturbations from GEO
Set type: genes differentially expressed after knockdown, knockout, mutation or overexpression of the named gene
Resource: http://www.ncbi.nlm.nih.gov/geo/

Up-regulated or higher (396):
ARHGDIA, TPX2, KIF5C, CCT8, PRMT1, RAB1A, CCT2, TBCA, AP2S1, PCCB, TBCB, COX8A, ACOT7, GK, TRA2B, HSPA8, RAD23A, NDUFB6, CLPTM1, FADS2, HSP90AA1, CCT7, FTH1, CNBP, RBMX,
HOXB2, TUBG1, AARS1, FKBP4, NDUFB1, SFPQ, TARS1, ARPC1A, ODC1, RPS15A, ASNS, FEZ1, COCH, PDCD6IP, TALDO1, SYNGR2, HNRNPM, RABAC1, RRAGA, ATP5PF, PSIP1, STRAP, CALM2, HSBP1, ERH,
PRDX2, MAGEF1, HNRNPK, BUD23, LDHB, KRT18, ATRAID, FAU, SRSF9, ATP5F1B, RAB8A, APEX1, ATP6V1G1, SRI, PSMD12, IDI1, SIGMAR1, EPCAM, HUWE1, RPS6, SERP1, ANXA11, PSMC1, RAD23B, DCTN3,
MSN, COPS2, TKTL1, DAD1, HNRNPC, TOR1A, CFL1, ENO1, NIPSNAP2, TFRC, RPLP0, PGAM1, COX6B1, SRM, SULT1A1, ARL2, GMPS, VAPA, ELAVL1, GRSF1, PKM, SELENOT, ATP5F1A, HEXB, CDC123,
PIN4, CITED1, NDUFB4, SUPT16H, ATP5MJ, PSMB2, EIF2S2, ACTB, ZNF207, PLK1, TMED2, EIF4A1, MGAT2, NME1, PHB2, TKT, AHCY, PGK1, TARDBP, PRIM1, EIF3CL, INSIG1, DDX21, COPS6, LDHA,
YWHAQ, CDC20, DBI, FKBP1A, HNRNPA2B1, NPTX1, SNRPB2, SRP9, BEX3, COX7B, RHOC, NDUFB8, PSMC3, RAN, MDH2, METAP2, MCM6, BHLHE40, GSPT1, GTF3A, PSMC4, TUBB3, OAT, CLTA, CORO1C,
ASS1, SOD1, PRPF19, MORF4, RANBP1, CCT3, HSPH1, GARS1, PHGDH, FDFT1, RPL18AP3, ME2, CNIH1, SUB1, MTHFD1, NOP56, MRPS12, AKR1B1, FXYD5, RNPS1, TMED10, SEC13, CDK4, CCND2, NME1-NME2,
EIF3K, MTCH2, PGRMC1, ALDH18A1, S100A10, POLR1D, VBP1, STUB1, CDC25A, MDK, KRT19, DDX39A, RHOA, RAB5A, RPS25, TUBA1A, NEDD8, TUFM, ATP5ME, UBE2L3, NDUFV1, RPL9, CALCOCO2, PCNP, TRIP13,
DDX5, ILF2, EIF2B2, ARPC5L, SRSF2, SNRPG, CCT4, HSPD1, LARP1, NME4, MXRA7, H3-3B, GSTO1, HSPE1, RPL29, EID1, GNG10, SEPHS2, IMPDH2, ATIC, ACP1, CHCHD2, ANP32A, OAZ1, PPM1G,
ECHS1, PTGES3, ACLY, RPL14, LSM3, CKS2, CTBP1, STOML2, ATP2A2, PTBP1, RUVBL2, PPP6C, UQCRC1, MTHFD2, ARF1, TUBB4B, HMGB1, MDH1, JUND, IRAK1, UBE2D3, PSMB5, BIRC5, PRDX1, PPIA,
PNP, MARCKSL1, EIF4G2, UCHL5, UCP2, ELOB, COPE, IDH1, SCD, EIF1, SLC6A8, VDAC1, FDPS, COX5A, PRMT5, SNRPB, ZNF146, CKS1B, PSMD2, NDUFV2, TXN, RPS19, MORF4L2, RPS16, RPL35,
AP2M1, SKP1, CSNK1A1, RPS3, FKBP3, CLTC, GATD3, PDCD6, CDK2AP1, DLD, RTCA, CKB, YY1, NDUFS6, UBE2S, LGALS3, PAICS, GDI2, PSMB7, TRAPPC3, DDOST, SEC61B, PSMD8, RAP1A, FHL1,
SRP54, RPL7A, PSMC2, IRS4, RPS14, ISYNA1, CAPNS1, TM7SF2, HIF1A, GAPDH, PHB1, GSTM3, SRSF11, ZWINT, ATP5MF, SUCLG1, PFN2, HMMR, BASP1, RFC4, MRPL3, PCBP1, AHSA1, RPS26, ALDOA,
USP14, NDUFAB1, UQCRFS1, JPT1, XRCC5, TMEM147, PLS3, PTTG1, ZMPSTE24, H4C3, UBE2E1, RBBP7, LTA4H, LSM4, F8A1, RPL24, VCP, CDKN3, CSTB, SSBP1, U2AF1, IARS1, GPX1, EEF1A2, H1-10,
CA2, H1-0, SUMO1, RPL36AL, DYNLL1, ETFA, HPRT1, RPL27, PPP1CC, MCM2, EXOSC2, PSAT1, SRP19, ATP5MC3, PTP4A2, EIF3I, RPS15, PPA1, RPL8, OXA1L, APRT, HSPA1B, RPL32, ENTREP3, DCXR,
PFKP, PSMA2, ARF5, RAB11A, PDHB, YBX1, PGM1, UBA2, NEFL, HSPA9, SEPTIN9, SLC25A5, ACTR3, PPP4C, ACAT1, DHX15, PSMA3, MAGED1, ACTR2, EIF4H, TPI1

Down-regulated or lower (204):
PRDX3, RPL38, RNF5, RPS24, LBR, SLC38A2, RPS28, CXADR, UBA1, ZNF580, RPL34, EIF4A2, SNRPC, XIST, RPS3A, ERGIC3, HLA-C, SLIT2, RPL41, MFAP2, ATF3, EEF2, RPL17, TSPAN3, RPS13,
RACK1, DDR1, RPS23, UBE2M, RPL21, TXNIP, RXRB, RPL10A, ANXA1, TSEN34, CST3, SRSF6, TIMP1, YWHAE, RPS27A, RPL7, BAG6, GLUL, LOC399491, VPS26A, PBX2, ITM2C, NONO, RPS17, AGPAT1,
RPS27, RPS21, BRD8, PAM, EFNB2, PTPRK, TYMS, ATP6V1E1, ID2, SKIC2, H1-2, MAFB, SMC1A, APLP2, ZFAND5, ARPP19, RPS8, CUTA, CDKN1A, SNHG32, SC5D, LAMP1, LAPTM4A, ABLIM1, NELFE,
RPS27L, JARID2, MEA1, STAU1, PEA15, ZNF544, CBFB, CCNG1, TMED9, ITGAV, SEC11A, DEK, VAMP3, RND3, PRPF8, RPLP2, PACSIN2, CD99, GRB10, ZNF331, H2BC12L, USP22, RPL23, USP9X, HEY1,
ITM2B, HLA-B, EEF1A1, ITGAE, SMARCA4, EIF3G, ANOS1, RPS4X, EPB41L2, RPRM, TAF15, RPL30, H2AZ2, RPL15, ATP5MC2, SPARC, RPLP1, DDX39B, DDX17, CSNK2B, RPL37A, HNRNPA0, RPL19, H2BC12, SELENOP,
COL4A1, TPP1, MT2A, GABARAP, PTOV1, MTCH1, RAB5C, UCHL1, CYB5R3, CANX, EIF3E, TUBB, RPS18, ZNF324, DPYSL2, GTF2IP1, SLC39A6, DUSP1, PMAIP1, ATP6AP2, RHOB, MCM3, MCM5, FBXO7, ACACA,
CAST, DSP, HMGN2, H2AC18, TRIM28, GMNN, CCNI, FAM8A1, CAPN2, PI4KAP2, UBE2C, DCTN2, SOX3, H3P6, TPT1, OFD1, RPL23A, TFAP2A, CSRP2, VIM, LYPD1, ELOVL5, MAN1A2, RPL28, SMARCE1,
SLC25A3, ID4, STAT3, RPS10, PRPS2, SEPTIN2, PCBP2, NUP153, RPL36, KPNB1, BRD2, RPL13A, RPL13, RAC1, IRS2, UBB, EIF3D, CHMP2A, CDH2, USP11, RPS12, DSTN, TSPAN13, RPL36A, TOMM20,
RANBP9, PUDP, ZNF85, RPL27A

Study: GSE1676
